Gene set: CPC006 PC3 24H-ski ii-40.0
Species: Homo sapiens
Database: Enrichr library LINCS L1000 Chem Pert
Set type: genes differentially expressed after treatment with a drug or compound
Resource: https://clue.io/

Up-regulated or higher (167):
IDUA, ICA1, DNMT3L, FSD1, ADCY9, PPP2R5D, POLD4, YME1L1, ATF2, EPOR, NOSIP, PROS1, CCDC69, ZWINT, UBE2C, KHDRBS3, COMMD4, JUN, GTSE1, CBLL1, ETV2, ARHGAP12, SNCA, H2BC8, DCAF10,
TM2D3, THAP11, ANXA2P2, C1orf56, GDI2, C2CD5, CYP2W1, CRYGB, PKP3, APOF, CAPRIN1, WASHC3, ASMTL, HEMK1, CHAC1, FZD9, GADD45B, ABR, AKT1, CPA4, ITGA4, NKAPD1, VAV3, GNG13, AURKB,
CDKN2D, UBQLN2, TP53, PTGDR, CLN3, GCLC, AK2, H4C1, CEBPD, MLEC, GHR, DSE, GRID2, AP1S1, ALDH3A2, PRY, CCDC144A, APEH, CRYGA, LIMCH1, EDA, CDH3, RSU1, MAIP1, CROCC,
EP300, ASRGL1, CYP2R1, CCL25, ANP32A, ITFG2, TCP11L1, GLRA3, ABI2, ACVR1, PMM2, LONP2, AKR1C2, DRD2, MVB12B, KAT7, GAPDH, GTF2H3, FOXRED2, ULK2, ITGA2, EIF3M, CEP76, EDEM3, C5,
CDHR1, CREB1, AASS, CA14, PWP1, MNAT1, B3GALT4, CPD, KBTBD11, ACSF2, DHX9, KIF2C, FUT1, CLN5, CRYGC, APOBEC3G, ASB4, EIF3J, PRKAG2, FSCN1, NSUN5, ALG12, RFC5, IFT122, ERLIN1,
RRP8, TANK, CD81, DYNC1LI2, COL8A2, UNC93B1, ADH5, ANKRD12, DYNC2LI1, INSL6, COX8A, ATP11B, ALDH1L1, SMC1A, MISP, PAX4, ACTG1, JMJD7, CACYBP, IGF1R, RPA2, HSD17B11, HNRNPH2, PTK2B, ANXA2P1,
PLCE1, GRN, EMX1, APOOL, GRM4, APOE, CRBN, EPN2, DNAH9, EZH1, ADCY2, CNTN1, RBM15B, GATA1, TJAP1, BNC2, GALR2

Down-regulated or lower (108):
- ALAD (aminolevulinate dehydratase)
- ADAM5 (ADAM metallopeptidase domain 5 (pseudogene))
- GUCY1A2 (guanylate cyclase 1 soluble subunit alpha 2)
- ETV5 (ETS variant transcription factor 5)
- GMIP (GEM interacting protein)
- CASKIN2 (CASK interacting protein 2)
- CASK (calcium/calmodulin dependent serine protein kinase)
- COA1 (cytochrome c oxidase assembly factor 1)
- BACH1 (BTB domain and CNC homolog 1)
- C2 (complement C2)
- ACRV1 (acrosomal vesicle protein 1)
- BMP1 (bone morphogenetic protein 1)
- CACNG2 (calcium voltage-gated channel auxiliary subunit gamma 2)
- GFI1B (growth factor independent 1B transcriptional repressor)
- COBLL1 (cordon-bleu WH2 repeat protein like 1)
- OXCT1 (3-oxoacid CoA-transferase 1)
- KIFBP (kinesin family binding protein)
- FCAR (Fc alpha receptor)
- CDHR5 (cadherin related family member 5)
- CYP2A7 (cytochrome P450 family 2 subfamily A member 7)
- LAMP5 (lysosome associated membrane protein 5)
- DAXX (death domain associated protein)
- PAFAH1B3 (platelet activating factor acetylhydrolase 1b catalytic subunit 3)
- CCND3 (cyclin D3)
- PLPP1 (phospholipid phosphatase 1)
- GFRA2 (GDNF family receptor alpha 2)
- RAI14 (retinoic acid induced 14)
- AGK (acylglycerol kinase)
- CDH18 (cadherin 18)
- ARFIP1 (ARF interacting protein 1)
- DAZAP1 (DAZ associated protein 1)
- DEGS1 (delta 4-desaturase, sphingolipid 1)
- ACTR5 (actin related protein 5)
- ATP6V0A2 (ATPase H+ transporting V0 subunit a2)
- CHKA (choline kinase alpha)
- FRAT2 (FRAT regulator of Wnt signaling pathway 2)
- FXYD3 (FXYD domain containing ion transport regulator 3)
- CETP (cholesteryl ester transfer protein)
- DDX5 (DEAD-box helicase 5)
- ANXA5 (annexin A5)
- SACK1E (scaffolding CK1 anchoring protein E)
- CADM4 (cell adhesion molecule 4)
- DDX11 (DEAD/H-box helicase 11)
- COX6A1 (cytochrome c oxidase subunit 6A1)
- DDX27 (DEAD-box helicase 27)
- ZNF862 (zinc finger protein 862)
- NOP14-AS1 (NOP14 antisense RNA 1)
- NCK2 (NCK adaptor protein 2)
- CNOT2 (CCR4-NOT transcription complex subunit 2)
- EGFR (epidermal growth factor receptor)
- CIAPIN1 (cytokine induced apoptosis inhibitor 1)
- FGF18 (fibroblast growth factor 18)
- COX5B (cytochrome c oxidase subunit 5B)
- PCM1 (pericentriolar material 1)
- ATP8B4 (ATPase phospholipid transporting 8B4 (putative))
- ATP2B2 (ATPase plasma membrane Ca2+ transporting 2)
- CSRP2 (cysteine and glycine rich protein 2)
- EED (embryonic ectoderm development)
- ACTB (actin beta)
- IKBKE (inhibitor of nuclear factor kappa B kinase subunit epsilon)
- APBA2 (amyloid beta precursor protein binding family A member 2)
- H2AC6 (H2A clustered histone 6)
- KCND3 (potassium voltage-gated channel subfamily D member 3)
- ADGRL2 (adhesion G protein-coupled receptor L2)
- AGGF1 (angiogenic factor with G-patch and FHA domains 1)
- FGFR2 (fibroblast growth factor receptor 2)
- ABHD8 (abhydrolase domain containing 8)
- ADGRB3 (adhesion G protein-coupled receptor B3)
- CHST3 (carbohydrate sulfotransferase 3)
- ARL1 (ARF like GTPase 1)
- CCL8 (C-C motif chemokine ligand 8)
- GPX7 (glutathione peroxidase 7)
- COL11A1 (collagen type XI alpha 1 chain)
- ARL6IP4 (ARF like GTPase 6 interacting protein 4)
- CHPF2 (chondroitin polymerizing factor 2)
- WASF3 (WASP family member 3)
- EIF4G1 (eukaryotic translation initiation factor 4 gamma 1)
- ANKRD36BP2 (ankyrin repeat domain 36B pseudogene 2)
- CALML4 (calmodulin like 4)
- CDC14A (cell division cycle 14A)
- GABPB1 (GA binding protein transcription factor subunit beta 1)
- CACNG1 (calcium voltage-gated channel auxiliary subunit gamma 1)
- NENF (neudesin neurotrophic factor)
- B4GALT7 (beta-1,4-galactosyltransferase 7)
- STK25 (serine/threonine kinase 25)
- STAT5B (signal transducer and activator of transcription 5B)
- DLX4 (distal-less homeobox 4)
- CHRNA4 (cholinergic receptor nicotinic alpha 4 subunit)
- FERMT2 (FERM domain containing kindlin 2)
- USP7 (ubiquitin specific peptidase 7)
- BABAM2 (BRISC and BRCA1 A complex member 2)
- ANKLE2 (ankyrin repeat and LEM domain containing 2)
- CRYBB1 (crystallin beta B1)
- GPLD1 (glycosylphosphatidylinositol specific phospholipase D1)
- EXOSC2 (exosome component 2)
- CD47 (CD47 molecule)
- CNPY2 (canopy FGF signaling regulator 2)
- ZC2HC1C (zinc finger C2HC-type containing 1C)
- GTF2A1 (general transcription factor IIA subunit 1)
- COL10A1 (collagen type X alpha 1 chain)
- AMH (anti-Mullerian hormone)
- CDKL5 (cyclin dependent kinase like 5)
- ACTA1 (actin alpha 1, skeletal muscle)
- GTF2H4 (general transcription factor IIH subunit 4)
- GRK3 (G protein-coupled receptor kinase 3)
- C8A (complement C8 alpha chain)
- B4GALT4 (beta-1,4-galactosyltransferase 4)
- CNTNAP1 (contactin associated protein 1)
